# BC-48-WT15_10uM

Organism: Homo sapiens
Source: Harmonizome dataset NIBR DRUG-seq U2OS MoA Box Gene Expression Profiles
Set type: drug perturbation
Association: gene-drug perturbation associations by differential expression of gene following drug perturbation
Measurement: gene expression by RNA-seq

Dose=10uM, Thymidine Phosphorylase Inhibitors targeting TYMP (Novartis, 5287953)

Increased expression (18):
THOC6, COPZ1, SELENOW, PLA2G12B, FAU, PFN1, TAGLN, S100A2, RPS18, GSTP1, FAM53A, ZMPSTE24, CUTA, RPL18A, RPS9, PRRX2, UBC, LSM7

Decreased expression (3):
DHRS2, ZNF251, ESYT2

Link: https://pubchem.ncbi.nlm.nih.gov/compound/5287953
